Set: CPC018 HEPG2 6H-palda-10.0
Species: Homo sapiens
Database: Enrichr library LINCS L1000 Chem Pert
Set type: genes differentially expressed after treatment with a drug or compound
Resource: https://clue.io/

Up-regulated or higher (51):
- ADA (adenosine deaminase)
- ADCY2 (adenylate cyclase 2)
- ADH5 (alcohol dehydrogenase 5 (class III), chi polypeptide)
- ADRA1A (adrenoceptor alpha 1A)
- AKAP13 (A-kinase anchoring protein 13)
- AURKA (aurora kinase A)
- BIRC2 (baculoviral IAP repeat containing 2)
- BRD3OS (BRD3 opposite strand)
- C5 (complement C5)
- CACNA1G (calcium voltage-gated channel subunit alpha1 G)
- CDK19 (cyclin dependent kinase 19)
- CENPN (centromere protein N)
- CHD3 (chromodomain helicase DNA binding protein 3)
- CNPY3 (canopy FGF signaling regulator 3)
- COQ8A (coenzyme Q8A)
- CRYGB (crystallin gamma B)
- CRYGC (crystallin gamma C)
- DKFZP434A062 (uncharacterized LOC26102)
- DSP (desmoplakin)
- DTL (denticleless E3 ubiquitin protein ligase adapter)
- ELK4 (ETS transcription factor ELK4)
- ERG28 (ergosterol biosynthesis 28 homolog)
- GABBR2 (gamma-aminobutyric acid type B receptor subunit 2)
- GRN (granulin precursor)
- GTF2H3 (general transcription factor IIH subunit 3)
- HIF1A (hypoxia inducible factor 1 subunit alpha)
- IL16 (interleukin 16)
- IQCH (IQ motif containing H)
- ITFG2 (integrin alpha FG-GAP repeat containing 2)
- KAT7 (lysine acetyltransferase 7)
- KCNQ1 (potassium voltage-gated channel subfamily Q member 1)
- KDM4B (lysine demethylase 4B)
- KHDRBS3 (KH RNA binding domain containing, signal transduction associated 3)
- KRAS (KRas proto-oncogene, GTPase)
- MAPRE3 (microtubule associated protein RP/EB family member 3)
- NR0B1 (nuclear receptor subfamily 0 group B member 1)
- NRP2 (neuropilin 2)
- NTRK2 (neurotrophic receptor tyrosine kinase 2)
- PKIG (cAMP-dependent protein kinase inhibitor gamma)
- PRY (PTPN13 like Y-linked)
- SLC25A46 (solute carrier family 25 member 46)
- TANK (TRAF family member associated NFKB activator)
- TCP10L3 (t-complex 10 like 3 (pseudogene))
- TFCP2 (transcription factor CP2)
- TLCD3A (TLC domain containing 3A)
- TOX4 (TOX high mobility group box family member 4)
- TRAK2 (trafficking kinesin protein 2)
- TRAM2 (translocation associated membrane protein 2)
- ZNF33B (zinc finger protein 33B)
- ZNF821 (zinc finger protein 821)
- ZNF83 (zinc finger protein 83)

Down-regulated or lower (33):
CTBP2, CCDC40, CAPG, FMO2, CA4, ST7, DOCK9, ENDOU, ALOX5AP, BMP1, CARMIL1, SH3BP5, ZNHIT3, TIPARP, ZNHIT6, NALF2, CYP51A1, GMDS, ZSCAN12, ATG12, HDAC6, KIF14, ZNF787, ZNF79, C2,
AOX1, SOX11, CDK5RAP3, DPT, FAM149B1, ZNF783, ZNHIT2, ANKRA2
